Organism: Homo sapiens
Source: Harmonizome dataset LINCS L1000 CMAP Signatures of Differentially Expressed Genes for Small Molecules
Set type: small molecule perturbation
Association: gene-small molecule associations by differential expression of gene following small molecule perturbation
Measurement: gene expression by L1000 assay

Increased expression (131):
LYN HMOX1 HSPA1A SAT1 HSPA2 DOK5 MAFF GADD45B SCG5 EPAS1 SFRP4 UGDH COL8A2 EFS ARMCX1 MFAP5 CA2 TRDV3 PAPSS2 CYB5R2 KCNJ2 ALB PCSK1N PTPRE SLC35G2
LY96 SERPINA1 EPB41L3 THBD STX3 DNAJB4 CDH11 GATM TF POSTN CLEC2B KRT6B TRPS1 PXDN SLC38A1 TPBG PTPRN2 GPNMB ADM CHI3L1 CRIM1 PTGER4 CBR3 NIBAN1 SWAP70
ASRGL1 VLDLR CD93 PLIN2 SCD5 CSRNP2 NOX4 AZGP1 1060P11.3 ANK2 PEG3 PTHLH EFHD1 ENPP1 LXN MMP3 GREM1 RAB27A INSR PTPRD CDH3 MCL1 SGK1 IER5 TXNRD1
MAN1A1 FCGBP AHCYL2 NQO1 WSCD1 SERPINA3 AKR1C1 CPQ DAB2 AKR1B10 PDE4B LAMA4 HSPH1 TULP3 SCGB2A2 THBS1 NRCAM KCNJ16 TRIB2 HSPA13 LGMN SOCS2 CX3CR1 DSP RCBTB2
VAMP1 GCLM STC2 IGFBP5 MSN ACAA2 UCHL1 MTMR11 MDFIC PLPP3 SLC7A11 KRT19 STC1 HSPA6 MT1E EMP1 TCEAL2 PCSK1 ROBO1 TRD IFI16 CDH1 RAP2B SULF1 LOC100505650
DUSP6 ADGRL4 HOMER3 CCND2 S100A6 AKAP12

Decreased expression (82):
NME4, ACACA, BAD, DCXR, PRPF4, PRKCZ, LSM4, HPRT1, SUV39H1, YME1L1, PSMB8, IFI6, UQCR10, CTPS1, PTPN3, GATA2, FASN, MSMB, NUTF2, IGFBP2, PSME1, SCD, MRPS16, MYC, DHCR24,
LAGE3, SOX9, MTA1, NPY, RAB4A, MYH10, ANXA3, PCNA, TGFBR2, ECHS1, SKIC8, IMP3, SERF2, TARBP1, PDGFC, PTGDS, ANK3, ACOT7, CD47, SLC37A4, TGM2, FADS1, ST7, CDC42, BBLN,
SMS, SLC35F2, MAGED1, PRMT1, SREBF1, LUC7L3, CD24, NIPSNAP1, CMC2, CETN2, LY6E, GRSF1, SORD, CHSY1, BST2, ZBTB18, GRB14, CTSH, GRWD1, CAD, LGALS3BP, LRBA, BDH1, BIRC2, FBLN1,
HADH, DHCR7, LYPLA1, OXCT1, TECR, RDH11, TRIM14

Gene set: BRD-K78062244_STOCK1N-27488_VCAP_24.0_h_10.0_um
